Organism: Homo sapiens
Source: Enrichr library RNA-Seq Disease Gene and Drug Signatures from GEO
Set type: genes differentially expressed between conditions of a GEO RNA-seq study
Resource: http://www.ncbi.nlm.nih.gov/geo/

Up-regulated or higher (493):
KIF20B, IGKC, RPLP2, CCL18, APBB1IP, MT1X, MT-CYB, PARP14, WASF2, FOLR2, BRCA1, EPSTI1, CD4, GNAI2, TRIM56, SOS1, HLA-E, PRKCSH, KHDRBS1, EIF1AY, HBA2, FCGR3A, UBALD2, ARHGAP11A, DCP2,
NFE2, MTHFD1, ANK1, TLN1, STAT5A, CIITA, LIPA, HLA-DRB3, RPS2, ITM2B, SMG1, CCDC144BP, TRA2B, DCAF7, FCGBP, IKZF1, RANGAP1, SLC7A8, YEATS2, NME2, IGLC2, MT-CO3, OAS2, TRIM28, TXLNGY,
HSP90AA1, FABP3, HNRNPM, ALDH3B1, PRKY, UBA52, SELENOP, BUB1, WDR81, CAD, AOX2P, MT-ATP6, JCHAIN, IGHG1, FECH, RPS21, ITGB3, KAT7, RPL9, IGHG3, CD74, IGHV3-23, MYC, PIM1, CR1,
RPL14, RPL12, KIF11, ZNF106, DEK, GTF2H2, MIS18BP1, HMOX1, RPAP2, BLVRB, EPB41L3, PKLR, SERF2, KCNH2, TRIM14, AXL, MTATP6P1, PREX1, NLRC5, NPC2, MS4A7, PKD1P5, RPLP1, GPAT2, PLD3,
IFI44, SART1, NECTIN1, RPL28, FKBP8, C1QA, ARID1A, MKI67, RPL39, ADD2, EIF3A, SIGLEC1, HLA-DPB1, MYO9B, EIF4G1, NPM1, CXCR2P1, ALAS2, GARS1, USP9Y, MYH10, HSPD1, HNRNPUL1, RPL21, POLDIP3,
MYB, RPLP0, ANP32B, IGKV3-20, SLC40A1, SMG7, AP2M1, SLC25A37, C2, RUNX2, GNPDA1, NPL, EEF2, EHMT2, USP32P1, JAK3, MIF, IGHM, ZFY, RPL23, CLU, RP11-958N24, PPT1, FAM178B, SNHG32,
CTSB, RNF213, CBLL1, RPS17, FKBP5, ZMAT3, SLC5A3, LRRC75A, PRRC2A, ADA2, RPS11, ITM2C, LRRC37A4P, EIF5A, UBFD1, HDGF, MSH2, HDAC7, UHRF1, CLUH, MT-ND5, FADS2, VSIG4, MSR1, RPS15,
HBD, PRPF19, CSF1R, SMC4, IRF9, IGHG2, ATP6V0C, TUFM, IFI27, CREBL2, RRP7A, SYNGAP1, ADI1, IL18, PTP4A2, XAF1, PTPRS, SLC4A1, CCND3, AHCTF1, IGLC3, BRD4, INO80D, INCENP, FOXRED2,
MAP1A, EIF3F, ARHGEF2, MT-ND4L, CXCL12, B2M, RPS4Y1, ACTN4, DDX3Y, SPTLC2, NFIC, RPL13, FBL, SLC25A6, NOP53, RPL18A, LY6E, STAT1, ZYX, RPL35, PSAP, RASA4, BAZ1B, SYMPK, EIF4B,
PFN1, HBB, CTSL, RPL13A, GAPDH, RPL37A, LGALS3BP, BLNK, HBA1, UBE2L6, YBX1, CAPN1, WASH6P, EEF1D, AIF1, HCFC1, DHX37, PTEN, GPI, CBX5, GTF2I, ATXN2L, BTN3A2, HMGA1, CA1,
NCOR2, GLUL, ADAR, PHIP, CREG1, TMC6, TPGS2, ADGRG6, KMT2D, DDOST, SOD1, NUDT3, ZFAT, MT-CO2, FUCA1, IGSF6, MXD4, OAS3, LGALS9, PPP6R1, APOC1, RPL18, RPS3, APOBEC3C, RPL36,
RGL1, FAM120A, HLTF, IGF2R, AHCY, IGKV1D-39, POLD1, CTAG2, SP1, IGHA1, MT-CO1, RPL27A, PCBP2, C1QB, CLCN7, PRKDC, MT1E, CCDC144A, SMARCA4, PTBP3, CASP3, RPL11, RP11-124L9, UPF2, SCARB2,
UNC13D, HLA-A, BCL2L1, UGCG, KMT2A, BST2, RAD21, PARP9, IFI44L, TRRAP, CCDC50, LASP1, RPS5, TFR2, ASAH1, MT2A, DYNC1LI2, DNMT1, SRSF10, U2AF2, TRIM22, IGLC1, C1QC, APOL6, PLA2G7,
ADGRG1, RPS6KA1, PABPC1, CDH1, LGMN, VCAM1, IGHA2, SAFB, KHSRP, ALDH1A1, RPS12, NUCB1, CD68, ERAP2, MT1G, PLK1, GPNMB, SREBF1, CDC20, NCOA4, NUP210, SNX10, NSD1, ATP5MC3, APOE,
TOP2A, RACK1, IFI16, SND1, PHF6, RNASET2, CPVL, NCF4, LAP3, WWP1, TAPBP, HK1, RPL26, GNS, RCC1, KPNB1, CAST, LARP1, MYLIP, TTLL12, SLC30A1, SRCAP, OAZ1, TMSB4X, CTSZ,
ATP5IF1, IFIT3, RPSA, PML, RPS29, MS4A6A, ADCY7, STAT2, PPBP, HLA-DPA1, SQSTM1, RPL41, TCF4, ATP5MC2, RPS19, TASOR, SLC25A39, SLCO2B1, MCM2, NME4, CLEC11A, MCM5, CTSD, MT-ND4, RPS18,
ACSS1, IFIT1, MAF, ARPC4, NRP1, SLC25A5, CMKLR1, JUN, KDM5D, CST3, GGA2, TPP1, CDT1, FCGRT, EPB41L2, HNRNPUL2-BSCL2, C6orf62, HSPA8, DDI2, TSC22D4, TUBB, RPL17, NIBAN3, LRP1, METAP2,
CD84, DDX54, SNX3, TSPOAP1, SCD, AHSA1, MAP2K2, PARP10, MT-ND1, LILRB5, IRF1, SDC3, HLA-B, CTSC, MT-ND2, CNDP2, TMPO, LSM7, POLR2J3, HBG2, HSPB1, EIF2AK2, RPL7A, MCOLN1, TIMD4,
PIP4K2B, MCM4, DAB2, TPX2, SNX6, IGLL5, LONP1, MX1, TXNIP, AC012314, TUBA1B, RPL8, EEF1G, IMPDH2, CD63, FYB1, UTY, RPS28, CCT4, CAPRIN1, CD82, CLTC, GCLC, RPS2P5, RPL29,
WNK1, MAPK14, CD163, CHD4, HLA-C, IFI6, TRIM25, CD5L, RPL37, ME2, LOC102724594, TAP1, DTX3L, RAF1, HBS1L, NMT1, CCT3, CCNB1

Down-regulated or lower (496):
ACADVL, ACSL1, ACTG1, AGO2, AHNAK, AHSA2P, AKAP13, AMPD2, ANKRD13D, ANKRD28, ANPEP, ANXA1, AP000769, APLP2, AREG, ARF4, ARGLU1, ARHGAP9, ARHGDIB, ARIH1, ARL4C, ARL5B, ARRDC2, ARRDC3, ATF4,
ATG16L2, ATP11B, ATP1A1, ATP1B3, ATP2A2, ATP2B1, ATP2C1, ATP8B4, AZU1, B4GALT1, BCOR, BHLHE40, BIRC3, BRD2, BTAF1, BTG1, BTG2, BTNL9, BZW1, CABLES1, CALM1, CALM2, CALR, CANX, CAT,
CCND2, CCNL1, CCNL2, CCNT1, CD109, CD164, CD36, CD44, CD46, CD55, CD83, CD93, CDC42SE2, CDK5RAP3, CDK6, CDKN1A, CDV3, CEBPA, CELF2, CH507-42P11, CHD1, CHD2, CHMP1B, CIRBP, CLC,
CLIC1, CMTM6, CNBP, COPA, COTL1, CPA3, CREM, CRHBP, CSDE1, CSF1, CSF3R, CSNK1D, CSRNP1, CTNNB1, CTSG, CXCL2, CXCL8, CXCR4, DDIT4, DDX17, DDX18, DDX21, DDX24, DDX39B, DDX3X,
DDX5, DGKD, DHX15, DNAJB6, DNASE1L3, DOCK8, DUSP1, DUSP2, DUSP6, EDEM1, EEF1A1, EGR1, EID1, EIF1, EIF1AX, EIF3CL, EIF3E, EIF3L, EIF4A1, EIF4G2, EIF5, ELANE, ELL2, EMP1, ENO1,
EREG, ERVK3-1, ESYT2, ETF1, ETS2, ETV3, ETV6, EWSR1, EZR, FABP4, FAM107B, FCN1, FLNA, FMNL1, FOS, FOSB, FOSL2, FTH1, FUS, G3BP1, G3BP2, GADD45B, GANAB, GATA2, GNA13,
GNAQ, GOLGA8B, GOLPH3, GPCPD1, GPR183, GRK2, GTPBP1, H1-0, H2AZ1, H3-3A, H3-3B, HAPSTR1, HBEGF, HECTD1, HGSNAT, HIPK1, HIPK3, HLA-DRA, HLA-DRB1, HLA-DRB4, HMGB1, HMGN1, HMGN2, HNRNPA1, HNRNPA2B1,
HNRNPA3, HNRNPAB, HNRNPDL, HNRNPF, HNRNPH1, HNRNPH3, HNRNPK, HNRNPU, HPS4, HSH2D, HSP90AB1, ICAM1, ICOSLG, ID2, IDS, IER2, IER3, IFRD1, IGLL1, IL1B, INSIG1, IRF2BP2, ITGA5, ITGB2, ITPRID2,
IVNS1ABP, JMJD1C, JOSD1, JUNB, JUND, KBTBD11, KCNAB2, KDM5C, KDM6A, KDM6B, KIT, KLF10, KLF13, KLF2, KLF3, KLF4, KMT2E, KTN1, LAPTM4A, LAPTM4B, LAPTM5, LARS1, LCP1, LDHA, LDLRAD4,
LENG8, LIMD2, LMAN1, LMNA, LRRFIP1, LYST, LYZ, MACF1, MACROH2A1, MAFF, MAFG, MALT1, MAN2A2, MAN2C1, MAP2K3, MAP3K2, MAP3K8, MAPK1IP1L, MAT2A, MCL1, MED13L, MEST, METRNL, MICAL1, MIDEAS,
MIDN, MKNK2, MOB1A, MORF4L2, MS4A3, MT-ND3, MT-ND6, MTMR6, MTND2P28, MTRNR2L12, MTURN, MXD1, MYADM, MYH9, MYO15B, NACA, NADSYN1, NAMPT, NASP, NBPF19, NBPF8, NDRG1, NFE2L2, NFKB1, NFKBIA,
NFKBID, NKTR, NLRP3, NONO, NOP58, NPIPB3, NPR3, NR3C1, NR4A1, NR4A2, NR4A3, NUCB2, NUCLEOLIN, NXF1, ODC1, OGA, OGT, OSM, P2RX1, P4HB, PAFAH1B1, PAN3, PARVG, PBXIP1, PDE4B,
PDE4D, PDIA3, PDZD8, PECAM1, PER1, PFKFB3, PGK1, PHACTR1, PHTF1, PIK3R1, PIM3, PKM, PLA2G6, PLAUR, PLEC, PLEK, PLEKHA2, PLEKHG2, PLIN2, PLK3, PNN, PNP, PPIF, PPP1CB, PPP1R10,
PPP1R15A, PPP1R15B, PPP1R16B, PRG2, PRKAR1A, PRTN3, PSME4, PTGER4, PTGS2, PTMA, PTP4A1, PTPN11, PTPRC, PTPRE, PURB, QSOX2, RAB11FIP1, RALGDS, RANBP2, RARA, RASSF2, RBM12, RBM25, RBM3, RBM38,
RBM39, RCC2, REL, RFLNB, RGCC, RGS1, RGS2, RIMKLB, RP11-572P18, RPL10, RPL24, RPL3, RPL30, RPL4, RPL5, RPL6, RPL7, RPL9P8, RPN2, RPS13, RPS14, RPS23, RPS26, RPS27A, RPS3A,
RPS4X, RPS6, RPS8, RPS9, RRP12, RUNX3, S100A8, S100A9, SARAF, SELL, SERINC1, SERINC3, SERP1, SERPINB1, SET, SF1, SF3B1, SFPQ, SGK1, SH2B3, SIK1, SIK2, SKI, SKIL, SLC1A4,
SLC20A1, SLC25A3, SLC2A1, SLC2A3, SLC38A2, SLC39A8, SLC7A5, SLFN11, SMC1A, SOCS3, SOD2, SORL1, SOX4, SPARC, SPCS3, SPN, SPTBN1, SRGN, SRSF11, SRSF2, SRSF3, SRSF5, SRSF6, SRSF7, ST3GAL1,
STAB1, STAG3L3, STK17B, STMN1, STRAP, STT3B, SUN2, SYAP1, SYNCRIP, TACC1, TAF1D, TAGLN2, TAMALIN, TARBP1, TFRC, TGFBR1, THBD, THBS1, TIPARP, TM9SF3, TMBIM6, TMED10, TMEM123, TMEM259, TMX4,
TNFAIP3, TNFRSF1B, TNRC18, TOB2, TOP2B, TP53INP1, TPM4, TPP2, TPR, TPT1, TRABD, TRIM24, TSC22D1, TSC22D2, TSC22D3, TSPYL2, TUBA1A, U2AF1, UBA1, UBA7, UBC, USP36, UTRN, VCAN, VEGFA,
VIM, VPS37B, WDR45B, WTAP, YBX3, YPEL5, YWHAB, YWHAE, YWHAG, YWHAQ, YWHAZ, ZC3H11A, ZC3HAV1, ZFAND5, ZFP36, ZFP36L1, ZFP36L2, ZMYM2, ZNF121, ZNF276, ZNF331

Gene list: Myelodysplastic Syndrome CD34+ GSE63569
Study: GSE63569
